Organism: Homo sapiens
Source: Enrichr library LINCS L1000 Chem Pert
Set type: genes differentially expressed after treatment with a drug or compound
Resource: https://clue.io/

Up-regulated or higher (85):
AASS ABCA4 ACTL7A ADH5 AKR1C3 ALDH6A1 ALDOB AMZ2 BCL10 BNC2 BRD3OS C5 CCL5 CCNB2 CCR9 CDHR1 CENPC CEP76 CLCNKB CPD CXCL2 CYP2E1 CYP2W1 DBI DDX4
DICER1 DKFZP434A062 DNAH3 DSP EHMT1 ELK4 EPS8L2 ERAL1 ERLIN1 FBXO9 FLJ42627 GRN HSP90B1 HSPH1 IGHM IL17RC INO80B ITSN1 KATNA1 KCND3 LIMCH1 MAPRE3 MTCL1 NASP NFKBIB
NPDC1 NR0B2 NSUN6 PAX4 PLCE1 PPCDC PPP1R14B PPP3R1 PRPF18 PTK2B RFPL2 RFX1 RGS10 RIMS2 RPA1 RPL18 RREB1 SLC29A1 SLC30A10 SMYD3 SPINK2 SRC TADA3 TAFAZZIN TANK
TBC1D1 TCP11L1 TCTN1 TJAP1 UBAP2L WASHC3 XK XRCC4 ZNF10 ZNF148

Down-regulated or lower (39):
ABCE1, ACOX1, ADGRF5, AKR1C1, ARID3B, ARPP19, ASMT, ATF4, ATG12, ATG3, ATP5MG, ATP6V0A2, ATXN2L, ATXN7L1, BABAM2, BCL7A, CACNB1, CAPNS1, CAPRIN1, CCDC33, CCDC40, CD7, CDH2, CDH4, CENPM,
COMT, CREBBP, CREBZF, CSPG4, CUL4B, GOLGA1, HMGN2, HPCAL4, INHBE, KIF20A, PPIG, RALGDS, RETREG2, SPAG7

Gene set: CPC002 HA1E 6H-arvanil-10.0
